Organism: Homo sapiens
Source: Harmonizome dataset Tahoe Therapeutics Tahoe 100M Perturbation Atlas
Set type: drug perturbation
Association: gene-drug perturbation associations by differential expression of gene following drug perturbation
Measurement: gene expression by RNA-seq

Increased expression (100):
TIMP3, PODXL, PTMA, H1-0, ENO1, FLNB, RPS3, TRIO, ARL6IP1, MEF2A, PGK1, MTSS1, B2M, SLC35F3, STC1, ATP1B1, MYOF, CD44, KCNK1, KCNMA1, NPM1, RPS2, RPS8, RPS12, EMP1,
ITGA2, IL1RAPL1, KRT17, ANXA2, NAMPT, MT2A, PDE4D, MACF1, TOP2A, RPS6, FOXO1, CAV1, HSD17B2, PALM2AKAP2, LGR4, ABTB2, HIVEP3, DUSP6, FNIP1, RACK1, RPL4, RPL12, FOSL1, BNIP3L, ST3GAL6,
VCL, ASPH, ESYT2, ANLN, ZC3HAV1, TGM2, FAM13A, P4HA1, FHIP1A, CAVIN1, MXI1, MKI67, RPS19, SQLE, CD55, PDK3, SQSTM1, TM4SF1, KRT14, AKAP13, FSCN1, KLF6, RPL11, RPL37A, SLMAP,
NUCKS1, PDGFB, PTPRJ, NIPBL, BCAR3, S100A11, SLC5A3, AHNAK, ZMIZ1, ANGPTL4, GAPDH, SLC20A1, RPS6KA3, PLAT, PRELID2, BIRC2, FRMD6, RPL19, KDM3A, HSP90AA1, FMNL2, SAMD9, SERPINE1, COX4I1, TPX2

Decreased expression (100):
LOC112694756, NDRG1, HSPG2, LAMA5, POTEF, SLCO4A1, EFHD2, IGF2, DPYD, CYB5R3, OSMR, PHLDA1, RAB22A, DDX60L, SCD, TAPBP, HLA-B, ASH1L, TINAGL1, PPDPF, FLNA, EPHA2, GNB1, GPRC5A, PLEC,
SMAD3, ARF1, MYADM, IARS1, HM13, SDHA, EGR1, SHC1, TTC3, TXNRD1, CLU, AKAP9, SETX, CNTNAP3, PDLIM5, FNBP4, INTS6, HMGA1, HIPK3, ZCCHC7, PDXDC1, HSPA9, SFPQ, YBX1, NTSR1,
SLC30A7, MBNL1, TPD52L2, LDHA, SOD2, PFN1, KCTD9, HMGCS1, MRPS6, ITM2B, MON2, PKM, ERO1A, CTSD, TRAM1, VEGFA, UAP1, MECOM, MYO9A, PJA2, PIBF1, ZFAND3, HMGA2, PCF11, LYSMD3,
BLZF1, IQGAP1, ARF4, SYNPO, CARS1, RELA, DGKH, SRRM2, HDAC8, HNRNPA1, QSER1, COPB2, NECTIN1, TBC1D22A, TXNIP, PPP1R15B, HIVEP2, GOLGA2, MBNL2, MAP1LC3B, PHKB, THBD, FOSB, EXT1, ZNF207

Gene list: Verapamil_Hs 766T
Verapamil perturbation in Hs 766T cell line (Tahoe Therapeutics)
